Organism: Homo sapiens
Source: Harmonizome dataset LINCS L1000 CMAP CRISPR Knockout Consensus Signatures
Set type: gene perturbation
Association: gene-gene associations by differential expression of gene A following perturbation of gene B
Measurement: gene expression by L1000 assay

Increased expression (249):
AKR1B10 DHRS2 IFI16 TGFBR2 MAGEA3 ANXA3 KYNU RNF167 TNFSF10 IKBKE HSPB8 CLEC2B FHL1 GASK1B HACD3 SGK1 MAGEA12 TPM4 FGG S100A7 KMO IL6ST IFI44L GLUL RPS4Y1
CPE ACTG2 IFI27 MCL1 GNAS SERPINA3 SERPINB8 IFITM3 ATP6V1D CSRP3 CAV2 LRIG1 SLPI ASAP1 CRK NRN1 DCBLD2 CTSB RSL1D1 FGF13 GIMAP4 CCL20 COG7 CARHSP1 IFI44
PI3 ATAD2 ORM1 C3 NUDT9 SCARB2 DES POLDIP2 CSF1R NCAM1 CXCL8 GPR171 CFI MLF2 WASHC4 FABP7 CPD CAV1 IFNGR1 ALDH1A1 IL1R2 YIPF5 CXCL10 PAK1 ZYX
SVIL CSGALNACT1 HHEX C1QA SPARCL1 TNNC1 ALDH7A1 MSX1 PDZD2 HSPH1 TNFAIP3 CADM1 TACSTD2 LY96 SST COPA CALCRL KPNA4 IL32 RNASET2 C1S SAMHD1 LMO2 NCOA4 SSX1
TFAP2C ZHX2 IL17RA CD99 RBMS1 CTTN ST13 SPRR3 GOLGA8A DAZAP2 HSPE1 DEFB1 ACTA1 MAN2A1 APEX1 MTUS1 FOXO1 ITGA6 IFIT1 CAMK2N1 B2M LPAR6 S100P PDE4B GDE1
EXOC5 M6PR FGA MGAT4A GPX3 P2RY14 RARRES2 CTSC REEP5 F2RL1 EFNA1 PEA15 COPS7A LYPD1 SNX10 SNX13 SHTN1 F3 GBP1 ST6GAL1 TRIM22 TGM2 MT1X MYO1C CCK
UGP2 PEG3 NFKBIA MS4A4A TIGAR SPRR2B MT2A C1QB GBP2 CUL1 GZMA DHRS3 ISG20 MARCHF7 NUSAP1 HPD ITPR1 CD53 TRAM1 TMPRSS11E SF3B1 CTSS PHB2 HOMER1 MBD1
RNFT1 CCL4 GIMAP5 OSTM1 FZD6 OXA1L AGT SPCS1 HSPA8 STOM SLC2A5 NMD3 MAPK1 ODC1 AIM2 GSPT1 MAP3K7CL TMEM100 AKAP12 CARMIL1 MT1E BCAT1 RAB7A CASP8 OSMR
OASL LGALS3BP TMOD3 STAT3 SLC7A11 CA2 RHOA ASPH CITED2 CDH5 ANXA1 CCL14 PRMT5 S100A8 BST2 ITIH2 C4BPB ARL1 ETFB C7 ALDH1A2 GTF3C3 HSPD1 PRKCB HCP5
DIO2 ATP9A MS4A6A GSTA1 ATG5 MYL2 PRSS21 IL18 ABLIM1 VSIG4 OAS1 UQCRC2 EPAS1 SAA4 WIF1 MICB ERGIC2 F13A1 FGB MAGEA1 ARL5A TSPAN8 CORO1C RNF130

Decreased expression (249):
SSBP2, CXCL14, PRPF4, MMP1, WDR7, ADIRF, CDH1, TPSAB1, PTP4A2, NID2, COMP, OLFM4, KRT19, SCGB1D2, MAP7, LPAR1, PTGS2, SMYD3, AOC1, THBS1, PPBP, TUBB2B, TXLNA, JCHAIN, COL6A3,
DEGS1, HTRA1, PF4, POSTN, PITX3, ZBTB18, ZSCAN18, SCN3A, PRKAR2B, CTSD, PLAAT3, SFRP4, TUBA1A, DPEP1, FST, GAPDH, IGFBP6, ADD3, CYP1B1, AEBP1, SEMA5A, PLAT, TOB1, DDAH1, PDGFD,
CTBP2, GJA1, MXRA8, GREM1, SERPINE2, VCAM1, CYB5A, ICAM2, CTSK, CPA3, COL3A1, COLEC12, ZNF423, RAPSN, CHST2, SCGB2A2, CLDN3, CDKN1B, PTK2B, FADS1, SERPINI1, CLC, CDC42EP3, CXCL3, SOX9,
UCHL1, ANGPTL2, ANPEP, HBD, CA12, KIF13B, AKT3, SLC5A6, MOK, PDGFRB, ITGBL1, TNFAIP6, ACSL5, JAG2, LMNA, ELF5, XYLT1, NUDT11, TSPAN4, TFPI2, MMP9, PLIN2, SPRY2, FBLN2, REG1B,
ESR1, SYNE3, VEGFA, EFNB2, PRG2, HSPA13, LDOC1, DIPK1A, ITGA2B, SLC75A1, DCLK1, ECM2, ARHGAP22, ZNF329, INHBA, SCGB2A1, GALC, ICA1, NT5E, POLR2L, MXRA5, GSPT2, NOTCH1, SLC3A1, TXN,
RCAN1, TIMM22, MZB1, TFF3, PLGRKT, PCOLCE2, PCOLCE, COL16A1, BGN, CD177, CYFIP2, SNAI2, CST1, CDH3, CXCL12, AKR7A2, EPCAM, G0S2, ARL4C, PTPRD, DPP4, GGCT, RAB25, LYN, ISYNA1,
ALAD, LGR5, SCUBE2, FBP1, PDCD4, NOTCH3, PRODH, SPRED2, AZU1, ITGB4, COL5A2, SPINK2, PECR, MATN2, SPINT2, EPB41L4B, RNASE1, HMGB3, PAMR1, CLDN4, COL9A2, FSCN1, JADE3, ADCY1, GBE1,
PDGFRA, FXYD2, FSTL1, CDKN2C, TUBB4B, SLIT1, SLC26A2, DDAH2, KRAS, COL6A2, ENPP4, SWAP70, TEX30, EAF2, GOLIM4, PLCB3, PRSS3, TCEAL9, MINPP1, GPX4, IPO13, CCNF, CCP110, RAI14, RTN3,
RRAGA, PGRMC2, SDC4, MICALL2, NVL, LRRC15, CD9, FGFR3, GSTM3, FASN, SLC44A1, MPC2, EHF, FARP1, FJX1, MMP19, MLPH, KCNN2, INSM1, FTH1, KLF10, SDC1, ANK2, PHLDA2, LEFTY1,
ARMCX1, BRCA1, CTIF, KIAA0930, HSDL2, SNRNP40, LGALS1, PLEKHM1, STK26, MYB, TMEM38B, ADO, CYP51A1, ARHGEF18, CDKN2A, FAM117A, COL10A1, ADK, CR2, BASP1, ZNF331, SRPK1, APOD, KCNE4

Gene set: L1CAM
L1 cell adhesion molecule. The protein encoded by this gene is an axonal glycoprotein belonging to the immunoglobulin supergene family. The ectodomain, consisting of several immunoglobulin-like domains and fibronectin-like repeats (type III), is linked via a single transmembrane sequence to a conserved cytoplasmic domain. This cell adhesion molecule plays an important role in nervous system development, including neuronal migration and differentiation. Mutations in the gene cause X-linked neurological syndromes known as CRASH (corpus callosum hypoplasia, retardation, aphasia, spastic paraplegia and hydrocephalus). Alternative splicing of this gene results in multiple transcript variants, some of which include an alternate exon that is considered to be specific to neurons. [provided by RefSeq, May 2013] (NCBI Entrez Gene Database, 3897)
Link: https://ncbi.nlm.nih.gov/gene/3897
